CRCGN009_HEPG2_24H:O10
Homo sapiens, Harmonizome dataset Carcinogenome Chemical Perturbation Carcinogenicity Signatures

monochloroacetic acid 4.85 um perturbation at 24 h in HEPG2 (Carcinogenome)

Set type: small molecule perturbation
Association: gene-small molecule perturbation associations by differential expression of gene following small molecule perturbation
Measurement: gene expression by L1000 assay

Increased expression (42):
- CHMP6 (charged multivesicular body protein 6)
- ABCC5 (ATP binding cassette subfamily C member 5)
- CIAO3 (cytosolic iron-sulfur assembly component 3)
- HERC6 (HECT and RLD domain containing E3 ubiquitin protein ligase family member 6)
- MAP7 (microtubule associated protein 7)
- C2CD2 (C2 calcium dependent domain containing 2)
- ADRB2 (adrenoceptor beta 2)
- PRR15L (proline rich 15 like)
- CLPX (caseinolytic mitochondrial matrix peptidase chaperone subunit X)
- MYLK (myosin light chain kinase)
- PFKL (phosphofructokinase, liver type)
- MLLT11 (MLLT11 transcription factor 7 cofactor)
- SRC (SRC proto-oncogene, non-receptor tyrosine kinase)
- HOXA10 (homeobox A10)
- UBQLN2 (ubiquilin 2)
- RCBTB1 (RCC1 and BTB domain containing protein 1)
- SNAP25 (synaptosome associated protein 25)
- CHN1 (chimerin 1)
- MRPL30 (mitochondrial ribosomal protein L30)
- NENF (neudesin neurotrophic factor)
- CCNA1 (cyclin A1)
- NPIPB6 (nuclear pore complex interacting protein family member B6)
- PLSCR3 (phospholipid scramblase 3)
- WDR4 (WDR4 tRNA N7-guanosine methyltransferase non-catalytic subunit)
- XRCC3 (X-ray repair cross complementing 3)
- SOCS2 (suppressor of cytokine signaling 2)
- CTC1 (CST telomere replication complex component 1)
- DUSP11 (dual specificity phosphatase 11)
- ISG20 (interferon stimulated exonuclease gene 20)
- CDH4 (cadherin 4)
- RBMX (RNA binding motif protein X-linked)
- RHOT2 (ras homolog family member T2)
- ALDH18A1 (aldehyde dehydrogenase 18 family member A1)
- CDK10 (cyclin dependent kinase 10)
- VGLL4 (vestigial like family member 4)
- IFIT1 (interferon induced protein with tetratricopeptide repeats 1)
- TLR2 (toll like receptor 2)
- PSMC3 (proteasome 26S subunit, ATPase 3)
- HOXA7 (homeobox A7)
- NUDT9 (nudix hydrolase 9)
- NAE1 (NEDD8 activating enzyme E1 subunit 1)
- ULBP2 (UL16 binding protein 2)

Decreased expression (47):
IARS2, PEG10, GNAS, FAIM, TSEN2, ST6GALNAC2, EGF, HMGCS1, LOC124907782, GOLT1B, CCNB2, VAT1, IDH1, ADI1, DNAJA3, ZNF586, MAP4K4, SLC7A5, H1-5, RNF167, NR2F6, NEUROD1, TNS2, NRIP1, LIF,
CSAD, PRND, LYPD1, MBNL3, BEAN1, TLCD3A, SHCBP1L, ACLY, PDZD2, RPS15A, GSG1, H2BC14, CHCHD2, RNF139, NDUFS1, ZNF623, CCNB1, CUZD1, FUZ, CD70, PIP5K1A, AURKA
